Silenced gene: SLC4A1AP
Species: Homo sapiens
Database: CM4AI KOLF21J CRISPRi Gene Perturbation Atlas, Harmonizome

Up-regulated genes (290):
ABCG5, ACKR5, ACSM1, ADAMTS9, ADAMTSL2, ADGRF5, ADH1B, ADTRP, AKR7A3, AMH, ANGPTL3, APOBEC1, APOL5, ARHGAP5, ARSG, ASIC2, ATP1A4, ATP2B4, ATXN10, AUH, B3GNT9, BAG5, BBS5, BMP5, BOLA2,
BPIFC, BTLA, C11orf86, C1orf146, C9orf152, CACNA2D1, CAP2, CAPN9, CCDC198, CD22, CD68, CD96, CDK20, CEBPA, CHRNA9, CHST14, CIMIP4, CLCNKA, CLCNKB, CLEC19A, CLNK, CMTM4, COL23A1, CPLX1, CRIP2,
CRYBG3, CSF1R, CSNK1G1, CXCL13, CXCR4, CXorf65, DCLRE1A, DCST1, DCTN5, DDB1, DEFB134, DENND2D, DEPP1, DMRT1, DNAJB13, EBF4, EDN1, EGR3, EIF2AK2, EIF2S3B, ELAPOR2, EMP1, ENDOU, ERI1, EXOG,
EYA4, F2RL1, F2RL2, FAIM2, FAM237B, FAM25G, FAM3D, FAM81B, FBXO47, FBXW12, FCRL5, FGF7, FIMP1, FMO2, FOXK2, FYB1, GBX1, GDF6, GGT5, GIPC1, GK5, GLRA2, GLYAT, GNG5B, GNGT2,
GRAP, GRIN1, GUCA1C, GUCY2F, GYS2, H1-8, H2AC1, H2BC11, H4C3, HBM, HCST, HDHD3, HLX, HNF4A, HSDL2, ICAM5, IL16, IL17B, INSYN2A, IRGM, KCNE1, KCNE2, KCNK9, KCNMB1, KDM2A,
KHDC4, KIF9, KLHDC7A, KLHL35, KLHL41, KLLN, KLRF1, KNCN, LCLAT1, LCMT1, LCN1, LFNG, LGALS2, LOC114841035, LOC124903233, LPGAT1, LRRC63, LTB4R2, LUC7L2, LYZ, MAFK, MANSC4, MAP3K13, MAP3K7CL, MARCOL,
MED13L, MED23, METTL21C, MFAP5, MGRN1, MIER3, MORC1, MPPED1, MRNIP, MTMR11, MTNR1A, MUC5B, MYH1, MYL7, MYO6, MYOC, NACA2, NECTIN4, NEMP2, NFILZ, NGB, NGF, NLRC3, NME6, NUP210,
NUP42, OCIAD2, OOSP1, OPTC, OR10G3, OR8D4, OVOL1, P2RX1, PADI1, PAX5, PCDH8, PCDHB7, PCDHGB3, PCDHGB4, PDE8A, PENK, PHGR1, PKP1, PLB1, PLET1, PNPLA1, POU2F3, POU6F2, PPDPFL, PPFIBP1,
PPM1K, PRKAB2, PRMT9, PRSS38, PRSS54, PRSS55, PSG4, PTP4A1, PTPRE, PTPRH, RANBP10, RASA4, RBFOX3, RETREG1, RNASE6, RNF113B, RPEL1, RPL37, RPN2, SCML4, SCRT2, SEC24B, SERPINA6, SIGLEC5, SIX6,
SLC26A1, SLC26A6, SLC30A2, SLC38A8, SLC5A1, SLC6A2, SLCO2B1, SMC3, SMIM5, SNAI1, SNX20, SOCS1, SOX30, SPDYE9, SPG11, SPINT3, SRL, SST, ST3GAL3, SUSD1, SUSD6, SZT2, TBX1, TEX26, TH,
THEMIS, TIFA, TIGD6, TLR4, TMED2, TMEM121, TMEM150C, TMEM275, TMEM86A, TMEM88, TNFSF13, TNFSF13B, TOMM40, TOX, TPTE, TRIM60, TSHZ1, TTBK2, TTC24, TUT4, UBR7, USH1G, VPS8, WFDC11, WFDC6,
WNT3A, XCL2, XCR1, XPNPEP2, YIPF7, YLPM1, ZNF148, ZNF224, ZNF366, ZNF385A, ZNF563, ZNF646, ZNF750, ZNF814, ZNG1A
